Organism: Homo sapiens
Source: Enrichr library RNAseq Automatic GEO Signatures Human
Set type: genes differentially expressed between conditions of a GEO RNA-seq study

Up-regulated or higher (250):
NOTCH2NLA, CGNL1, ANKRD50, CKAP2, TRIM6, HLTF, SASS6, PGAP1, GPSM2, CEP290, INCENP, DLGAP5, RDM1, BRD8, H2AZ2, RUMY3, AKAP6, TRIM59, PRR11, G2E3, ALG10, IFIT1, GEN1, PPP2R5C, SYNE2,
COQ8A, ABCA1, ANP32E, TTK, ATP8B3, CEP97, SRGAP2B, CENPE, TPR, SFRP1, CDK5RAP2, KIF4A, ZSCAN30, KIF23, SNRNP48, CROT, ECT2, SEPTIN14P12, FUT8, JAK2, SEPHS1, CEP128, ITGA6, HP1BP3, TCEANC2,
WWTR1, CCDC121, KNTC1, KNSTRN, ZNF385D, HMGB3, BUB1B, MBOAT2, KIF11, PER3, TIPE1, CNTRL, FMNL2, SOAT2, SGO2, CENPF, ODF2, CDKN1B, NCAPD2, NCAPH, ZMYM1, AURKA, SLTM, ANLN, ATG4C,
GLCCI1, GABPA, QSER1, CARD8, CWF19L2, CDCA2, RUFY2, KIF14, CENPC, USH2A, RP11-281O15.7, APOLD1, NUSAP1, CDC25C, ZNF302, MIS18BP1, STAG3, CEP78, NDC80, ARL6IP1, OARD1, DYNLT3, CENPI, PPP1R1C, STARD8,
STXBP3, SMC2, CKAP5, SLK, DEPDC1, TRMT1L, FXR1, SPIN1, EFCAB7, PIK3R3, LRRC37BP1, MOB1B, SDCBP, PPIG, BTN3A2, ZNF431, BIRC5, SS18, KIF15, LRRC34, SCLT1, PATE4, C11orf65, SEMA6D, CKLF-CMTM1,
ZNF182, KIF20A, NCAPG, DUSP19, TRIM69, SPAG5, ARID4A, SLC4A8, INTS2, GALNT11, KIF2C, TRMT9B, CPAP, ABRAXAS1, CCNA2, HFE, EFCAB11, RP11-44D5.1, IFT74, CKAP2L, TMT1A, TOP2A, IFT80, LARP7, NUDT12,
NTM, CEP55, RSBN1L, DCUN1D1, PIK3R1, KNL1, LCORL, CCDC88A, RESF1, NEK2, ATF7IP, PPM1B, SYT1, GTF2A1, MAGI3, TMTC2, MRE11, MMD, KPNA2, MPHOSPH9, ZNF184, SMARCA2, ZNF107, PCDH18, ZNF714,
BRCA2, SGO1, ANGPTL2, CEP57, CIT, CCAR1, NCAM1, ZFP30, SREK1IP1, ADAM22, KIF20B, AP002962.1, GAS2L3, SMC4, HACD3, GTSE1, MAP4K4, CA5B, FAABTP, PARPBP, CCDC34, TCF12, PRC1, ST8SIA4, CEP152,
GPR85, KBTBD7, CCDC82, ASPM, ETV1, CIP2A, HSPH1, NUF2, CNTLN, FANCD2, BUB1, PHLDA1, CCNB2, KIAA0586, C5, MKI67, ZNF518A, CCDC77, USP13, IQGAP3, CEP44, TFPI, PABIR3, RACGAP1, ZBTB41,
DARS2, CCNB1, RAD21, PCM1, CCDC18, LRRC37A4P, ARHGAP11A, CAVIN2, TMX4, HMMR, SHCBP1, ACBD7, PSIP1, ERCC5, CEP70, VAMP4, C18orf54, GALM, CEP295, NDC1, NT5E, KIF18A, ZNF75D, TPX2, PHIP

Down-regulated or lower (250):
DPH1, MEF2B, PSPH, RPL27A, GSTK1, VGLL3, SEC61A1, ANTKMT, CTD-2192J16.15, MGLL, RPL39, NOL6, TLCD3A, PRDX6, DDIT3, CCDC71L, CEBPG, RPL18, MYL12A, ZSWIM4, MYL6, TUFT1, ARSJ, RPL21, UAP1L1,
RPL38, SLC43A1, RPS15A, PCSK7, JDP2, URB1, ALDH1L2, RUSC2, FSTL3, HSPG2, NOCT, USP53, SLC39A14, H4C5, AL513122.2, SFXN4, KLHDC3, CHIC2, PPIB, MTFP1, FARSA, KCTD16, SPARC, CDC42EP5, COL1A1,
POLR3D, RPL13, SEC61G, SEC13, DRAM1, SSR2, AC012314.4, AARS1, TGM2, ATF4, FKBP14, PDGFA, DAB2, ALG3, TIMM44, B4GALT7, XBP1, NACA, ACTG1, FCGR2A, INHBE, COL8A2, CCN2, RRP12, TRIB3,
ATP5F1E, RPS29, AC012314.6, TRAF4, DPH2, FSCN1, JAZF1, TRNP1, SLC25A32, MYC, B4GALT2, C17orf107, CARS1, AIMP2, PVR, ACTA2, HK2, MRPL21, C1orf198, TMEM120B, TNFSF18, PMM2, VASP, DSP, CSRP1,
EIF3K, RP11-512M8.5, ZPR1, TOMM7, RPL10A, BIRC3, MYADM, SERPINA3, RPS21, TMEM150A, POLR1E, RPS28P7, RPL30, STAC, SLC4A7, FAAP100, PPIF, P3H1, CBARP, SELENOM, RPL26, SLC7A11, DDX49, CAVIN1, PARD3B,
LRRC42, CHRNE, BAK1, RPS10, BAG2, ATG101, TARS1, GPT2, RNF185, EFNB2, WDR1, RNF144B, SIAH2, SYNGR2, SARS1, FAU, MPST, ARPC4, KCTD15, EXOSC5, STK40, NDUFA11, RPL23AP42, SERP1, AC012314.5,
COL27A1, PXDC1, RPL9P8, VCL, RPL24, P3H4, MRPS24, RPS28, ZNF469, RPL29, RPS18, SHROOM2, ADAMTS14, YRDC, FLNA, SEMA7A, SLC38A1, RPS4X, RIOX2, TAGLN, BOK, THBS1, RPL34, SPATA2L, CILP2,
ERCC2, NIFK, MTHFD2, ADAMTS7, RPS9, SLC39A13, LMOD1, AC012314.2, NDUFA1, GPX4, MARS1, SHISA4, HERPUD1, SNU13, MCRIP1, SLC7A6, PDLIM4, HACD1, AC012314.1, SHMT2, RPL32, SEL1L3, DUSP1, SLC52A2, COXFA4,
PYCR1, ATF3, RPS4Y1, ANKRD1, SLC1A5, SRF, YARS1, CHID1, R3HDM4, YIF1A, MYL9, RPL10, SORT1, DHX37, IFRD1, AC025335.1, RASSF7, WDR46, RPL18A, RPLP1, AJUBA, RPL35A, AC012314.3, CCN1, RHOB,
CTC1, NEDD9, RRP9, RP11-1070B7.1, TGFB1I1, CHAC1, COL5A1, CHSY3, ST6GALNAC4, VSIR, PDLIM7, CIAO2B, ZNF593, CBS, MTHFD1L, RPL27, MAPK6, FLNC, RPS25, MAK16, DUSP14, PKNOX2, RPL9, SERPINH1, MYBBP1A

Gene set: Bfgf Wnt3A Exfoliated Deciduous GSE131758 2
Study: GSE131758
